# ROCK1 knockdown 96h HCC515

Organism: Homo sapiens
Source: Enrichr library L1000 Kinase and GPCR Perturbations
Set type: genes differentially expressed after knockdown, knockout, mutation or overexpression of the named gene
Resource: https://clue.io/

Up-regulated or higher (300):
ABCB11, ABCG4, ABCG5, ABO, ACHE, ACSBG2, ACTL7B, ADAM29, ADAM7, ADAMTS13, ADAMTSL4, AHI1, AKR1D1, ALOX12B, AMELY, ANKZF1, ANTXR1, AOC4P, APBB3, ARFGEF2, ARMH3, ART1, ASCL3, B2M, BAZ2B,
BCAT2, BCKDK, BICC1, BMP8B, BSG, BTG4, BTRC, C22orf31, C3orf36, CABP5, CACNA1E, CANT1, CAPN10, CARF, CAVIN3, CCDC7, CCDC82, CCL16, CCZ1, CD180, CEP112, CEP131, CEP152, CH25H, CHPF,
CHRNB3, CNTN6, COL19A1, COL4A4, COLEC11, COLQ, COPB1, CRHR2, CSF2, CSNK1D, CST1, CTAGE1, CXXC1, CYLC1, CYLC2, CYP2A7P1, DGKD, DHDDS, DNAH17, DNAJB12, DNAJC4, DUSP8, DYM, EBLN2, EBP,
EEF1A1, EFCAB6, ELP6, EMP2, ERAP2, ERCC4, ESRRA, ETV2, EYA4, F9, FAIM, FARP2, FBXO4, FCGR1A, FGF22, FGF8, FHIP2B, FLT3, FMO4, FN3K, FRAS1, FRS3, FUT7, GALR2, GARNL3,
GBF1, GDF2, GFM1, GGA2, GGTLC2, GLP1R, GNAS, GOLGA8G, GORASP2, GP6, GPR4, GRK1, GRK4, GSTT4, GTF2E2, H2AP, H3-4, HCRTR1, HERC4, HIP1, HLA-DRB4, HR, HSPA12A, ID2B, IFNA17,
IL5, INSL3, KCNJ5, KIF17, KIF25, KLF3-AS1, KLKB1, KRT35, KRT85, L3MBTL1, LARP4B, LCAT, LDB1, LDHAL6B, LHB, LINC00328, LINC02249, LIPA, LOC100129648, LOC100134713, LOC100507164, LRPPRC, MAL, MAP3K7, MAPK14,
MAPK4, MAPK8IP3, MBL1P, MCF2, MED31, MFNG, MGAT1, MICALL1, MLL4, MLNR, MMP24, MMP25, MNS1, MRPS12, MTA2, MVD, MXD4, MYCT1, MYH6, N4BP3, NENF, NMT1, NOSIP, NPR3, NR5A1,
NR6A1, NSUN7, NUP188, OCRL, ODF1, OGT, OPRM1, OR51E2, P2RY10, P3H1, P3H3, PAPPA2, PARP11, PCDH1, PCDHA2, PCYT2, PDCD6, PDE11A, PDGFB, PDHA2, PIP4K2B, PLCG2, PLPP2, PLSCR2, POM121,
PPME1, PPY2P, PRKCI, PRPS1L1, PRX, PSMB3, PYGO1, RABGGTA, RAD51D, RAF1, RANBP10, RAP1GDS1, RAPSN, RASAL2, RASGRP2, RASSF8, RBM4B, RBMXL2, RBMY2FP, RDH8, RFC1, RFPL1S, RGS12, RHOBTB2, RIBC2,
RIPOR2, RNF123, ROBO4, RPL12, RPL15, RPL32, RPL37, RPRD2, RPS18, RPS24, RPS27, RUNX1, SCAP, SCARB1, SCT, SEC14L3, SEC16A, SEMA3F, SETDB1, SFSWAP, SHCBP1L, SHH, SIPA1L1, SKI, SLC12A4,
SLC5A7, SMC6, SMR3A, SOCS7, SORT1, SPACA1, SPATA1, SPATA31C2, SPEF1, SPP2, SPTBN5, SREBF2, SREK1IP1, SYT12, TAF7L, TBR1, TBX6, TCF12, TENM1, TEX13A, TEX14, TLE6, TLX2, TMEM258, TNKS,
TNNI3K, TNNT2, TNP1, TP53TG5, TPT1, TRMT9B, TTLL5, UBA52, UBQLN3, USH2A, USP29, VARS1, VPS53, WDR55, WWP2, XCR1, ZC3H7A, ZFR2, ZMYND10, ZNF286A, ZNF391, ZNF471, ZNF614, ZNF688, ZXDB

Down-regulated or lower (300):
WDCP, MTSS1, ABHD6, GRM6, CENPB, DDIT3, NVL, DCAF15, TIPRL, LTK, CAPRIN2, NSD3, DHX57, REPIN1, RAB3GAP1, OR52A1, SLC9A6, LLPH, ZNF518A, SDK2, TMEM223, TBC1D10B, NBPF10, MYL6B, NOS1,
PACC1, PLAAT1, VEZF1, ATAT1, MTHFS, TMEM62, PSPH, FLJ13224, KIFAP3, MYOF, NKX2-2, ITFG1, RPS10, TCP10L3, FBXO41, CSN2, LOC729164, MBNL2, OTUD7B, UBA6, CRYZL1, TBC1D15, TCP11L1, CD3D, NDST3,
OCLM, KLF1, ABCD4, TMEM248, CREBL2, CCDC33, ELOVL6, POLR1G, RNF138, NEUROD6, OGG1, BACE1, C10orf88, PPP1R12A, STYXL1, CARD10, BRF2, KAT8, NRG2, EDEM1, BCL2A1, SLC9A7, ZNF276, MADCAM1, KBTBD4,
NUP155, CLEC4M, CEP43, CD48, GPR75, BTN2A2, MSANTD2, COIL, CAMK2A, ATP1A3, DNM2, CHD7, LILRA5, RIN1, AQR, NAALADL1, TAF6, NCAPD3, HMHB1, KIF4A, KRT7, GFI1B, ST8SIA3, GPR45, HPCAL4,
URB1, FAM120C, PIERCE1, UTP18, GINS3, MYO19, NKRF, PIMREG, ACSF2, CELSR2, GTF2F1, GAPDH, BCL2L14, SCG3, TMEM243, EPB42, MYO7B, SLC18A1, CAPN2, SUV39H2, MIA2, RPAP3, PTCD1, ADCY1, ASIC1,
CCR7, CABP1, LRP10, SLC25A4, CXCL11, RIMS1, PAX6, SCN2B, VPS45, MYO10, DRD4, STOML1, MIF, LOC145678, BRINP3, KCNJ14, PLEKHA5, LRCH3, ITGB5, THAP3, AAMP, ANXA2, RPL9, PPIH, RFX3,
GRM1, TPPP3, MARK2, OR12D2, NFU1, LRRC59, MAGEF1, SUZ12, HDAC3, NECTIN3, CYP2C19, C1orf50, VANGL1, NABP1, HS2ST1, CLN5, MCCC1, ZNF239, MUC13, FBXO38, FAM66D, UBE3B, SCARA3, ITGB3, SLC25A42,
NMRK2, NUFIP1, ST7L, MAP6D1, CALML3, GPD2, PARD6B, FAIM2, SLC67A1, TOE1, IHH, ZNF385D, UGT8, ZNF174, JUNB, DTYMK, KCNQ3, PAXBP1, TFIP11, SCLY, B3GALT5, GZMA, TAF5, DDX25, DDAH1,
MAGEC3, GTF2H1, AKAP6, NPY2R, EMC2, DEXI, SCRN3, MYH13, UBR4, FAM186A, GOLGA2P5, INPP4B, TOR1A, NT5C2, USH1C, KCNJ9, INTS15, BAZ2A, PI4KB, CASQ1, CDKL1, BTG1, TNR, LMAN2, STK3,
NPAS2, IER3, ERCC3, KLRB1, TEX11, GRM7, SSX5, HMGB1, C11orf58, GUCY1A2, TUBB1, COMT, TMC7, FOXN2, CENPS, MXD3, CD207, CEND1, F2RL3, BCL2L1, H2AC15, SGK2, CCDC91, H2AC17, TIMM8A,
XIAP, PHKA1, CLDN3, ERC2, C5AR2, SETD4, KRT84, PPP1R15A, MAPK8IP2, IL22RA1, GPR50, PCCA, RAB3A, DCAF17, PRDM10, IL3, FDXR, TAF1C, MAPK3, ANAPC10, TTC38, INCENP, EIF4H, SUOX, KRABD4,
LRP8, RAB1B, RAD9A, ACOT11, GRIN2B, IDI2-AS1, TMF1, PRR16, PTPRH, DBT, TWF1, MAGEA11, HUWE1, NR1I2, ZSCAN32, NCOR1, GCNT3, SLC14A2, LAD1, UNC5C, SMAD9, DDX43, LOC100130741, UBE2D2, CACNA1G
